Organism: Homo sapiens
Source: Enrichr library LINCS L1000 Chem Pert Consensus Sigs
Set type: genes differentially expressed after treatment with a drug or compound
Resource: https://maayanlab.cloud/sigcom-lincs/#/Download

Up-regulated or higher (247):
CALML3, CASP4, PLBD1, COXFA4L2, YIPF1, SELENOP, IDH1, SPINK5, PCNA, PPIF, LTF, PDZK1IP1, DUSP22, MSMO1, NGRN, RARRES2, GOLGA8H, PSMB8, GLRX5, CSRP2, LYN, RNASE6, FRZB, SLIT2, TJP2,
MKNK2, CDKN3, LGALS1, AAMDC, ARMCX1, CD81, STK17A, SMAGP, DENND2D, UBE2A, GSTK1, PELI2, VEGFA, SPRR1A, CXCL8, DERA, PUS3, ARPC5L, PHYH, CKS2, A2M, CTSC, FAM162A, PYCARD, ARHGEF6,
DSG3, TOR1A, LMO4, CCND2, ZNF226, SC5D, HMGCS1, FGG, LRRC17, S100A9, SELENBP1, ATP5MG, INSIG1, DHCR7, STUB1, BMP2, IL1RN, PRC1, ID1, PLSCR1, CD46, SERPINH1, TRAPPC4, ALOX5AP, PLTP,
NDN, CLNS1A, TFF3, CAST, FDPS, TMPRSS11E, GTPBP8, AGT, LCN2, MAF, NR3C1, ZNF586, RNASET2, NREP, CD59, CNN3, TIMM8B, YBX3, CXCL14, RND3, KANSL2, UPP1, PIH1D1, KIT, ZSCAN18,
TACSTD2, PRDX2, AMMECR1, DBI, RHCG, F13A1, HMGN3, CYP4B1, NUSAP1, DLC1, LIMCH1, FABP7, CCNG2, PLOD2, LY86, DLD, SPAG4, CDC20, HOMER3, GPX1, SPINK1, AMACR, RGS10, EDN3, PSMD10,
PTX3, LTBP1, SERPINB3, EIF1AY, C1R, LXN, USP6NL, CAPRIN2, HMGB3, HSD17B7, C1S, RIT1, COX7A1, ARMCX6, SERPINB4, RPS4Y1, NAMPT, ORC4, NR2F2, CD52, ING3, CX3CR1, RCBTB2, BBOX1, ZNF44,
PPBP, IDI1, SNX11, ICAM1, ST14, LY96, TMEM14B, LPAR1, TMEM176A, CHRDL1, CEACAM5, TMPRSS11D, CRCT1, PPP2R3C, NIT2, SEC11A, VPS4B, CRISP3, SLURP1, TMEM87A, ERG28, PDGFD, ADRB2, SPRR1B, RCHY1,
TGM1, TP53I3, LY6D, FST, HMGB2, S100A12, PLA1A, FSTL1, CXCL12, FMOD, SPRR2B, MAPK13, NFATC3, HOPX, CCL21, PTTG1, CRNN, CD58, CAVIN3, SKAP2, IGFBP5, G0S2, SOD3, KRT13, HLA-DQA1,
GALNT1, MDFIC, ZNF91, DDOST, NOTCH3, PCLAF, FGL2, WASHC4, CYB5A, CRYBG2, ID3, SPRR3, ATP10D, MSRB2, TAX1BP3, ACAT2, IVL, F3, NEFM, DCLRE1C, MED28, UCHL1, KLK12, ANGPT1, PTPRO,
S100A8, CAPZA2, TYMS, OPN3, E2F2, ARMCX2, SCNN1A, FOLR1, BEX3, PERP, NPC2, HDGFL3, HOXA5, ITGAE, ELOVL6, MPZL2, IMPA2, KLK13, KDM3A, MGP, MS4A6A, CREB1

Down-regulated or lower (247):
HSPA2, KDELR3, TSPAN7, TCFL5, ADGRG6, SLC38A1, RTN4, MTAP, GAPDH, EPCAM, CPT1A, NPY1R, LUM, PEG3, COMP, SLCO4A1, MMP7, PRKCA, TMEM94, EPYC, CX3CL1, EFHD1, LARP1, CCP110, PLXNA1,
COL5A1, APOL1, ABCC1, PIK3R1, SCUBE2, PNPLA6, SERINC5, ST18, TSC22D1, ENPP1, STX1A, SLC23A2, TGFB1, PRKCH, SEMA3C, ACTN4, MET, ZNF638, ELMO1, CSRP1, MYRF, MPPED2, GABRA5, FLNA, CPB1,
MTMR11, CHST1, COL6A1, CYP3A5, PSD3, TNS3, IQGAP2, MARK4, ST3GAL5, RGCC, PLA2G2A, TBX3, AHR, TRIB2, CALR, MMP3, GPX2, GPNMB, EGR1, SMS, CLCA1, SHB, SAT1, THBS1, MICAL2,
JADE2, GPRC5B, ATP2B1, CYB5R2, PCSK1N, ITM2C, SLC39A8, CBX6, INPP4B, WT1, SLC1A1, ABCC5, TPM2, RAB15, TCIM, MAPKAPK2, ADH1B, VNN1, ZBTB35, SPRED2, SLC38A2, CD55, HSPH1, HERC5, SLC26A2,
AKR1B10, ARNT2, PFKP, CYP27A1, LRRC15, SLC39A14, IRS1, ADA2, AMIGO2, UGT2B28, MUC16, CENPB, STK26, BAZ2A, MT1G, DMD, KRT81, ENAH, LUC7L3, CADM1, SCGB2A2, TLR4, SST, IPO13, PDLIM7,
DUSP2, GPD1L, TPD52, IGF1R, COQ8A, POLG2, KCNN4, PTGIS, BCAT1, CHST15, RPS6KA2, SMAD3, NCOR2, ERBB4, FZD6, SYT1, MLPH, NELL2, ABL1, AKR1C3, RIMS3, ORC1, TOX3, MGLL, ADA,
CYFIP2, EEF1A2, AZGP1, FBXO21, NACC2, SYNJ2, SIK1, PLPPR2, FTH1, MYO1B, LHFPL2, PRDX1, RIPOR2, IDO1, PLD3, RHOB, CSGALNACT1, TFAP2C, GRB14, MYH9, SNX10, ATP2A3, RHOBTB3, MMP10, DNAJC12,
SMARCA2, ST6GALNAC2, EDN1, ASAP2, UBA1, SPON1, VDR, CELSR2, TWIST1, EXT1, INSR, DGKZ, EREG, KYNU, ITPKB, DAAM2, KRT17, PTGER2, SLC12A2, KANK1, ACTN1, C5AR1, PBX1, MN1, PDE4B,
MFAP5, STK10, CDKN2A, PCK1, EGR3, MYOF, AXL, MFGE8, UGT2B15, CDC25B, LMCD1, GATA3, PON3, USP11, HDLBP, SRC, VAT1, PROM1, MMP13, SBF1, TMEM158, JADE3, PLS1, KRT7, CAPN1,
PMP22, UGT2B17, LGALS3BP, FCHO1, ADCY9, GSR, AP3D1, MT1E, FBP1, ITGB4, PMEPA1, CYP2A6, BIK, SPP1, PLXNB2, PLAT, SDC1, COL5A2, CXCL9, SVIL, PIEZO1, DCTN1

Set: SA-89210
